# LJP005 SKBR3 3H-CGP-60474-0.12

Organism: Homo sapiens
Source: Enrichr library LINCS L1000 Chem Pert
Set type: genes differentially expressed after treatment with a drug or compound
Resource: https://clue.io/

Up-regulated or higher (89):
- TBC1D9 (TBC1 domain family member 9)
- ALCAM (activated leukocyte cell adhesion molecule)
- SKAP2 (src kinase associated phosphoprotein 2)
- FOLR1 (folate receptor alpha)
- IGFBP2 (insulin like growth factor binding protein 2)
- ITGA6 (integrin subunit alpha 6)
- SFTPA2 (surfactant protein A2)
- FSD1 (fibronectin type III and SPRY domain containing 1)
- COL11A1 (collagen type XI alpha 1 chain)
- CYB5A (cytochrome b5 type A)
- EDNRB (endothelin receptor type B)
- STXBP2 (syntaxin binding protein 2)
- TMEM158 (transmembrane protein 158)
- MYLK (myosin light chain kinase)
- ATF3 (activating transcription factor 3)
- SRPX (sushi repeat containing protein X-linked)
- PEG3 (paternally expressed 3)
- DPYSL3 (dihydropyrimidinase like 3)
- PCK1 (phosphoenolpyruvate carboxykinase 1)
- PLAT (plasminogen activator, tissue type)
- PRKACB (protein kinase cAMP-activated catalytic subunit beta)
- C3 (complement C3)
- ACTG2 (actin gamma 2, smooth muscle)
- HSD17B4 (hydroxysteroid 17-beta dehydrogenase 4)
- UGT2B28 (UDP glucuronosyltransferase family 2 member B28)
- PLBD1 (phospholipase B domain containing 1)
- SCGB2A1 (secretoglobin family 2A member 1)
- KCNMA1 (potassium calcium-activated channel subfamily M alpha 1)
- H2BC5 (H2B clustered histone 5)
- CCL5 (C-C motif chemokine ligand 5)
- ZFPM2 (zinc finger protein, FOG family member 2)
- STEAP1 (STEAP family member 1)
- SPTLC2 (serine palmitoyltransferase long chain base subunit 2)
- COL6A1 (collagen type VI alpha 1 chain)
- SCNN1A (sodium channel epithelial 1 subunit alpha)
- UCHL1 (ubiquitin C-terminal hydrolase L1)
- PRKCZ (protein kinase C zeta)
- SPP1 (secreted phosphoprotein 1)
- SCUBE2 (signal peptide, CUB domain and EGF like domain containing 2)
- TSPAN13 (tetraspanin 13)
- TNNC1 (troponin C1, slow skeletal and cardiac type)
- IGF1 (insulin like growth factor 1)
- F8 (coagulation factor VIII)
- TNNT1 (troponin T1, slow skeletal type)
- LAGE3 (L antigen family member 3)
- AOC1 (amine oxidase copper containing 1)
- SERPINF1 (serpin family F member 1)
- TMSB15A (thymosin beta 15A)
- TPST2 (tyrosylprotein sulfotransferase 2)
- CD69 (CD69 molecule)
- H1-2 (H1.2 linker histone, cluster member)
- PRKAR2B (protein kinase cAMP-dependent type II regulatory subunit beta)
- TMEM47 (transmembrane protein 47)
- FOSB (FosB proto-oncogene, AP-1 transcription factor subunit)
- CAPG (capping actin protein, gelsolin like)
- COL6A3 (collagen type VI alpha 3 chain)
- PRKCB (protein kinase C beta)
- HBB (hemoglobin subunit beta)
- PLS1 (plastin 1)
- EGFL6 (EGF like domain multiple 6)
- NMU (neuromedin U)
- GPM6A (glycoprotein M6A)
- BEX1 (brain expressed X-linked 1)
- MAOA (monoamine oxidase A)
- LPL (lipoprotein lipase)
- PIP (prolactin induced protein)
- MME (membrane metalloendopeptidase)
- MAOB (monoamine oxidase B)
- TSPAN7 (tetraspanin 7)
- CCL20 (C-C motif chemokine ligand 20)
- GSTA1 (glutathione S-transferase alpha 1)
- CNN1 (calponin 1)
- TOX3 (TOX high mobility group box family member 3)
- DES (desmin)
- PRKCQ (protein kinase C theta)
- PDLIM3 (PDZ and LIM domain 3)
- SLC1A1 (solute carrier family 1 member 1)
- CD36 (CD36 molecule (CD36 blood group))
- SFTPB (surfactant protein B)
- WIF1 (Wnt inhibitory factor 1)
- APBB2 (amyloid beta precursor protein binding family B member 2)
- WWTR1 (WW domain containing transcription regulator 1)
- LTB (lymphotoxin beta)
- HOXB2 (homeobox B2)
- HPGD (15-hydroxyprostaglandin dehydrogenase)
- JAM3 (junctional adhesion molecule 3)
- TSPAN8 (tetraspanin 8)
- SCGB1D2 (secretoglobin family 1D member 2)
- CD47 (CD47 molecule)

Down-regulated or lower (54):
- ADM (adrenomedullin)
- AURKA (aurora kinase A)
- AUTS2 (activator of transcription and developmental regulator AUTS2)
- BAMBI (BMP and activin membrane bound inhibitor)
- BASP1 (brain abundant membrane attached signal protein 1)
- CANT1 (calcium activated nucleotidase 1)
- CCNE2 (cyclin E2)
- CCNF (cyclin F)
- CDCA4 (cell division cycle associated 4)
- CEBPB (CCAAT enhancer binding protein beta)
- DDIT4 (DNA damage inducible transcript 4)
- DKK1 (dickkopf Wnt signaling pathway inhibitor 1)
- DNAJB1 (DnaJ heat shock protein family (Hsp40) member B1)
- DUSP4 (dual specificity phosphatase 4)
- ELL2 (elongation factor for RNA polymerase II 2)
- ENC1 (ectodermal-neural cortex 1)
- FBXO5 (F-box protein 5)
- FOXO3 (forkhead box O3)
- GABPB1 (GA binding protein transcription factor subunit beta 1)
- HERPUD1 (homocysteine inducible ER protein with ubiquitin like domain 1)
- HES1 (hes family bHLH transcription factor 1)
- HSPA6 (heat shock protein family A (Hsp70) member 6)
- ID1 (inhibitor of DNA binding 1)
- ID2 (inhibitor of DNA binding 2)
- ID3 (inhibitor of DNA binding 3)
- IER3 (immediate early response 3)
- IGFBP4 (insulin like growth factor binding protein 4)
- IL1R2 (interleukin 1 receptor type 2)
- IMP3 (IMP U3 small nucleolar ribonucleoprotein 3)
- ISG20L2 (interferon stimulated exonuclease gene 20 like 2)
- JAG1 (jagged canonical Notch ligand 1)
- KRT14 (keratin 14)
- KRT6B (keratin 6B)
- MAPK6 (mitogen-activated protein kinase 6)
- MARCKS (myristoylated alanine rich protein kinase C substrate)
- MAT2A (methionine adenosyltransferase 2A)
- MYC (MYC proto-oncogene, bHLH transcription factor)
- NET1 (neuroepithelial cell transforming 1)
- NFIL3 (nuclear factor, interleukin 3 regulated)
- PPFIBP2 (PPFIB scaffold protein 2)
- RPP38 (ribonuclease P/MRP subunit p38)
- RRS1 (regulator of ribosome synthesis 1)
- SERPINB5 (serpin family B member 5)
- SLC20A1 (solute carrier family 20 member 1)
- SOX9 (SRY-box transcription factor 9)
- SPRR1A (small proline rich protein 1A)
- TBPL1 (TATA-box binding protein like 1)
- TGFBI (transforming growth factor beta induced)
- TM4SF1 (transmembrane 4 L six family member 1)
- TNFRSF1A (TNF receptor superfamily member 1A)
- TNPO1 (transportin 1)
- UAP1 (UDP-N-acetylglucosamine pyrophosphorylase 1)
- USP1 (ubiquitin specific peptidase 1)
- WEE1 (WEE1 G2 checkpoint kinase)
